Gene list: CPC006 HCC515 6H-4-demethoxydaunorubicin hydrochloride (65)-0.08
Species: Homo sapiens
Database: Enrichr library LINCS L1000 Chem Pert
Set type: genes differentially expressed after treatment with a drug or compound
Resource: https://clue.io/

Up-regulated or higher (48):
- AASS (aminoadipate-semialdehyde synthase)
- AMDHD2 (amidohydrolase domain containing 2)
- ATXN10 (ataxin 10)
- BRD3OS (BRD3 opposite strand)
- BTBD7 (BTB domain containing 7)
- CDK10 (cyclin dependent kinase 10)
- CHAC1 (ChaC glutathione specific gamma-glutamylcyclotransferase 1)
- CHD8 (chromodomain helicase DNA binding protein 8)
- DDX28 (DEAD-box helicase 28)
- DGCR11 (DiGeorge syndrome critical region gene 11)
- DNMT1 (DNA methyltransferase 1)
- FSD1 (fibronectin type III and SPRY domain containing 1)
- GFUS (GDP-L-fucose synthase)
- HEMK1 (HemK methyltransferase 1, mitochondrial release factors N(5)-glutamine)
- HNF4G (hepatocyte nuclear factor 4 gamma)
- HOMER2 (homer scaffold protein 2)
- HOXB8 (homeobox B8)
- HSPG2 (heparan sulfate proteoglycan 2)
- IGHMBP2 (immunoglobulin mu DNA binding protein 2)
- ITGA4 (integrin subunit alpha 4)
- ITGB1BP1 (integrin subunit beta 1 binding protein 1)
- ITGBL1 (integrin subunit beta like 1)
- JPT2 (Jupiter microtubule associated homolog 2)
- KAT7 (lysine acetyltransferase 7)
- KDM4A (lysine demethylase 4A)
- KIR3DL1 (killer cell immunoglobulin like receptor, three Ig domains and long cytoplasmic tail 1)
- LAP3 (leucine aminopeptidase 3)
- MARS1 (methionyl-tRNA synthetase 1)
- MMP2 (matrix metallopeptidase 2)
- MPZL1 (myelin protein zero like 1)
- MTF2 (metal response element binding transcription factor 2)
- NHLRC2 (NHL repeat containing 2)
- OSBPL7 (oxysterol binding protein like 7)
- P2RY13 (purinergic receptor P2Y13)
- PARM1 (prostate androgen-regulated mucin-like protein 1)
- PLCB3 (phospholipase C beta 3)
- PMS2P5 (PMS1 homolog 2, mismatch repair system component pseudogene 5)
- PRKX (protein kinase cAMP-dependent X-linked catalytic subunit)
- PRPF18 (pre-mRNA processing factor 18)
- PRY (PTPN13 like Y-linked)
- RAMP2 (receptor activity modifying protein 2)
- REEP5 (receptor accessory protein 5)
- RTN3 (reticulon 3)
- TM6SF1 (transmembrane 6 superfamily member 1)
- UTP14A (UTP14A small subunit processome component)
- YME1L1 (YME1 like 1 ATPase)
- ZWILCH (zwilch kinetochore protein)
- ZWINT (ZW10 interacting kinetochore protein)

Down-regulated or lower (70):
- SKIC2 (SKI2 subunit of superkiller complex)
- PPIG (peptidylprolyl isomerase G)
- BLNK (B cell linker)
- TMEM230 (transmembrane protein 230)
- ADD3 (adducin 3)
- EPCAM (epithelial cell adhesion molecule)
- EGFR (epidermal growth factor receptor)
- SLC38A6 (solute carrier family 38 member 6)
- SIKE1 (suppressor of IKBKE 1)
- AP3S2 (adaptor related protein complex 3 subunit sigma 2)
- HLF (HLF transcription factor, PAR bZIP family member)
- MTCL1 (microtubule crosslinking factor 1)
- SLC22A1 (solute carrier family 22 member 1)
- TIPARP (TCDD inducible poly(ADP-ribose) polymerase)
- GFAP (glial fibrillary acidic protein)
- WDR26 (WD repeat domain 26)
- ARL2BP (ARF like GTPase 2 binding protein)
- CEP135 (centrosomal protein 135)
- ADCK2 (aarF domain containing kinase 2)
- ARHGAP15 (Rho GTPase activating protein 15)
- APIP (APAF1 interacting protein)
- ERC2 (ELKS/RAB6-interacting/CAST family member 2)
- CHRNG (cholinergic receptor nicotinic gamma subunit)
- SSTR3 (somatostatin receptor 3)
- DIMT1 (DIM1 rRNA methyltransferase and ribosome maturation factor)
- ACSBG1 (acyl-CoA synthetase bubblegum family member 1)
- BBS10 (Bardet-Biedl syndrome 10)
- CEACAM5 (CEA cell adhesion molecule 5)
- CHN2 (chimerin 2)
- ASB1 (ankyrin repeat and SOCS box containing 1)
- BLOC1S1 (biogenesis of lysosomal organelles complex 1 subunit 1)
- PLEKHH3 (pleckstrin homology, MyTH4 and FERM domain containing H3)
- DLEC1 (DLEC1 cilia and flagella associated protein)
- DYNC2LI1 (dynein cytoplasmic 2 light intermediate chain 1)
- CIB2 (calcium and integrin binding family member 2)
- FRMPD4 (FERM and PDZ domain containing 4)
- HSD17B12 (hydroxysteroid 17-beta dehydrogenase 12)
- CCZ1 (CCZ1 vacuolar protein trafficking and biogenesis associated)
- DHRS2 (dehydrogenase/reductase 2)
- PCM1 (pericentriolar material 1)
- CDC14B (cell division cycle 14B)
- TRIM13 (tripartite motif containing 13)
- ERBB3 (erb-b2 receptor tyrosine kinase 3)
- CD33 (CD33 molecule)
- PLP1 (proteolipid protein 1)
- SLC3A2 (solute carrier family 3 member 2)
- GINS1 (GINS complex subunit 1)
- ABCA2 (ATP binding cassette subfamily A member 2)
- CREBL2 (cAMP responsive element binding protein like 2)
- CD7 (CD7 molecule)
- TOR1A (torsin family 1 member A)
- CYP2C9 (cytochrome P450 family 2 subfamily C member 9)
- ALOX5AP (arachidonate 5-lipoxygenase activating protein)
- ATP6V1F (ATPase H+ transporting V1 subunit F)
- PUM2 (pumilio RNA binding family member 2)
- CALML4 (calmodulin like 4)
- TFDP1 (transcription factor Dp-1)
- ATP2B1 (ATPase plasma membrane Ca2+ transporting 1)
- RGS5 (regulator of G protein signaling 5)
- GOLGB1 (golgin B1)
- CDKN1C (cyclin dependent kinase inhibitor 1C)
- DAXX (death domain associated protein)
- ADRB3 (adrenoceptor beta 3)
- ARHGAP25 (Rho GTPase activating protein 25)
- RFPL2 (ret finger protein like 2)
- OXCT1 (3-oxoacid CoA-transferase 1)
- PLSCR4 (phospholipid scramblase 4)
- NQO2 (N-ribosyldihydronicotinamide:quinone dehydrogenase 2)
- PLSCR2 (phospholipid scramblase 2)
- PLXNA1 (plexin A1)
